Set: CREBZF
Species: Homo sapiens
Database: Harmonizome dataset CM4AI KOLF21J CRISPRi Gene Perturbation Atlas
Description: CREB/ATF bZIP transcription factor.  (NCBI Entrez Gene Database, 58487)
Set type: gene perturbation
Association: gene-gene perturbation associations by differential expression of gene A following perturbation of gene B
Measurement: gene expression by RNA-seq

Increased expression (208):
GOT1L1, KRT24, UPB1, NRAP, CSH2, OR2AG1, PDE7B, SLC22A13, ARHGAP36, OSGIN1, HES7, EPPIN, SLC6A4, COLEC10, RXFP2, KNG1, SERPINA11, CYP2E1, CAMP, PDYN, MYOM3, TNIP3, EVPL, KIAA1755, RAMP1,
CD180, ST8SIA4, ZC2HC1B, PITX2, ANKRD30B, RTP3, RNF39, OR4D9, SLC39A4, CELA1, CRX, TTLL2, FABP12, CAPS, GALR3, CPLX1, MS4A12, TMPRSS11A, C1orf232, AVPR1B, CD300LF, CCER2, PNLIPRP1, TAF9B, APOBEC3H,
WNT16, DOK2, PLG, ALDOB, CES4A, SEPTIN12, DNAAF6, GSTT4, H1-8, TMEM273, PLPP4, SMIM38, TMEM275, GCSAM, C15orf62, TLR9, MSX2, WNT11, PTGDR2, CAPN14, RBM34, LOC390937, P2RY8, RUNX3, SLC9A3,
KLRF1, TAF1L, LEKR1, SYT15, PLEK2, TARM1, PCK1, EXOC3L4, KCNT1, GJA9, TAT, CLRN2, BTNL9, NR5A1, GPR12, TESPA1, ERICH6, PRTN3, CLIC5, CH25H, PALMD, PCDHGB2, SLC6A20, EFCC1, HS3ST6,
TBC1D10C, ERICH6B, IFITM5, PCDHGA8, TEKT5, KLK14, FAM209A, SPATA9, SAMD9, CTXN2, ALDH3B1, CFAP61, CIMIP2B, ARL13A, MORN5, B4GALNT2, SCGB1A1, ANKRD62, FCER1G, LAMP3, ATP6V0D2, RNF148, MZB1, SPNS3, LCP2,
DMRTB1, SDSL, FOXG1, ICAM2, MRLN, BOD1L2, TMEM86B, NRGN, TCF21, NAT2, ABLIM3, PRSS53, DMTN, ACKR2, CNR2, CNGB1, NUTM2F, SLC17A2, ADGRF1, MT1M, SFTA2, AXIN1, TP53I3, KCTD21, CYB5R4,
HID1, ZNF519, RHEB, APOB, VPS4A, TMEM265, MRFAP1L1, ACSS1, RAI2, RERGL, FRAT1, ADAM33, ZNF586, GALNTL6, COX6A1, BRINP2, KCNG3, CALHM2, RCOR1, C15orf61, DRC1, ANKRD34A, LYRM7, ROBO4, THSD1,
GOLGA6A, MED21, C1orf50, KLHL12, OR4D1, UTP15, TAF11, VMA12, PCBP2, HIGD2A, DECR2, RNF180, TRMT2A, BANP, DAZAP1, MRPL34, THOC6, ICAM1, RAN, LINC02762, PSPN, AGAP6, MRPL30, CLHC1, TAPBP,
HNRNPA1L2, GSDMB, FAM161A, RPS8, NARS1, ZFP14, DVL1, POLD2

Decreased expression (111):
- KIF1C-AS1 (KIF1C antisense RNA 1)
- ZFP57 (ZFP57 zinc finger protein)
- NPSR1 (neuropeptide S receptor 1)
- NFAM1 (NFAT activating protein with ITAM motif 1)
- SHCBP1L (SHC binding and spindle associated 1 like)
- NME5 (NME/NM23 family member 5)
- TMEM82 (transmembrane protein 82)
- SLC37A2 (solute carrier family 37 member 2)
- AIPL1 (AIP like 1 HSP90 co-chaperone)
- PRSS22 (serine protease 22)
- SPDEF (SAM pointed domain containing ETS transcription factor)
- SLC25A29 (solute carrier family 25 member 29)
- PTPN7 (protein tyrosine phosphatase non-receptor type 7)
- LRRC38 (leucine rich repeat containing 38)
- NANOS3 (nanos C2HC-type zinc finger 3)
- IZUMO3 (IZUMO family member 3)
- ELFN1 (extracellular leucine rich repeat and fibronectin type III domain containing 1)
- CLDN18 (claudin 18)
- KRT86 (keratin 86)
- DOK7 (docking protein 7)
- TUBA4B (tubulin alpha 4b)
- C1QTNF7 (C1q and TNF related 7)
- C3orf80 (chromosome 3 open reading frame 80)
- DSG1 (desmoglein 1)
- TFPI (tissue factor pathway inhibitor)
- FAM153A (family with sequence similarity 153 member A)
- NDRG1 (N-myc downstream regulated 1)
- SIX1 (SIX homeobox 1)
- INHBC (inhibin subunit beta C)
- TSKS (testis specific serine kinase substrate)
- C11orf96 (chromosome 11 open reading frame 96)
- TTC29 (tetratricopeptide repeat domain 29)
- COX7B2 (cytochrome c oxidase subunit 7B2)
- SEL1L2 (SEL1L2 adaptor subunit of SYVN1 ubiquitin ligase)
- HKDC1 (hexokinase domain containing 1)
- HCK (HCK proto-oncogene, Src family tyrosine kinase)
- RAD21L1 (RAD21 cohesin complex component like 1)
- ATP9B (ATPase phospholipid transporting 9B)
- CAPRIN2 (caprin family member 2)
- MSI1 (musashi RNA binding protein 1)
- TNFRSF10C (TNF receptor superfamily member 10c)
- FBXO4 (F-box protein 4)
- TRIM54 (tripartite motif containing 54)
- ACSM6 (acyl-CoA synthetase medium chain family member 6)
- CNR1 (cannabinoid receptor 1)
- TRIM62 (tripartite motif containing 62)
- PPP1R3F (protein phosphatase 1 regulatory subunit 3F)
- SCARF2 (scavenger receptor class F member 2)
- RAC3 (Rac family small GTPase 3)
- MOXD1 (monooxygenase DBH like 1)
- CYP39A1 (cytochrome P450 family 39 subfamily A member 1)
- TADA1 (transcriptional adaptor 1)
- ANKRD12 (ankyrin repeat domain 12)
- SLC19A1 (solute carrier family 19 member 1)
- INTS11 (integrator complex subunit 11)
- FAM184B (family with sequence similarity 184 member B)
- DNAH5 (dynein axonemal heavy chain 5)
- MROH7 (maestro heat like repeat family member 7)
- RASSF6 (Ras association domain family member 6)
- P4HB (prolyl 4-hydroxylase subunit beta)
- OTUD3 (OTU deubiquitinase 3)
- WDR26 (WD repeat domain 26)
- MRM3 (mitochondrial rRNA methyltransferase 3)
- OMD (osteomodulin)
- PM20D1 (peptidase M20 domain containing 1)
- LY6E (lymphocyte antigen 6 family member E)
- HYKK (hydroxylysine kinase)
- CHD1L (chromodomain helicase DNA binding protein 1 like)
- TOMM40L (translocase of outer mitochondrial membrane 40 like)
- CHCT1 (CHD1 helical C-terminal domain containing 1)
- FBXO15 (F-box protein 15)
- KCNK10 (potassium two pore domain channel subfamily K member 10)
- YTHDF3 (YTH N6-methyladenosine RNA binding protein F3)
- TFE3 (transcription factor binding to IGHM enhancer 3)
- SECISBP2 (SECIS binding protein 2)
- KCNQ5 (potassium voltage-gated channel subfamily Q member 5)
- FAM24B (family with sequence similarity 24 member B)
- TVP23C (trans-golgi network vesicle protein 23 homolog C)
- PLD5 (phospholipase D family member 5)
- BDH2 (3-hydroxybutyrate dehydrogenase 2)
- H2AC4 (H2A clustered histone 4)
- NR1I2 (nuclear receptor subfamily 1 group I member 2)
- TXNL1 (thioredoxin like 1)
- ECT2L (epithelial cell transforming 2 like)
- CELA2B (chymotrypsin like elastase 2B)
- GPR20 (G protein-coupled receptor 20)
- AANAT (aralkylamine N-acetyltransferase)
- ZNF738 (zinc finger protein 738)
- ZNF48 (zinc finger protein 48)
- PTN (pleiotrophin)
- DDR2 (discoidin domain receptor tyrosine kinase 2)
- MORC2 (MORC family CW-type zinc finger 2)
- ATAD5 (ATPase family AAA domain containing 5)
- B3GALT6 (beta-1,3-galactosyltransferase 6)
- HECTD1 (HECT domain E3 ubiquitin protein ligase 1)
- DRC11 (dynein regulatory complex subunit 11)
- ANKRD13A (ankyrin repeat domain 13A)
- BTBD1 (BTB domain containing 1)
- CDCA7L (cell division cycle associated 7 like)
- GOLT1A (golgi transport 1A)
- SCMH1 (Scm polycomb group protein homolog 1)
- SNN (stannin)
- PTCD1 (pentatricopeptide repeat domain 1)
- ARHGEF37 (Rho guanine nucleotide exchange factor 37)
- SKA3 (spindle and kinetochore associated complex subunit 3)
- CDK5RAP2 (CDK5 regulatory subunit associated protein 2)
- R3HDM1 (R3H domain containing 1)
- NME4 (NME/NM23 nucleoside diphosphate kinase 4)
- GABRQ (gamma-aminobutyric acid type A receptor subunit theta)
- PNMA3 (PNMA family member 3)
- APC (APC regulator of Wnt signaling pathway)
